Gene set: RHOG
Organism: Homo sapiens
Source: Harmonizome dataset CM4AI KOLF21J CRISPRi Gene Perturbation Atlas
Set type: gene perturbation
Association: gene-gene perturbation associations by differential expression of gene A following perturbation of gene B
Measurement: gene expression by RNA-seq
ras homolog family member G. This gene encodes a member of the Rho family of small GTPases, which cycle between inactive GDP-bound and active GTP-bound states and function as molecular switches in signal transduction cascades. Rho proteins promote reorganization of the actin cytoskeleton and regulate cell shape, attachment, and motility. The encoded protein facilitates translocation of a functional guanine nucleotide exchange factor (GEF) complex from the cytoplasm to the plasma membrane where ras-related C3 botulinum toxin substrate 1 is activated to promote lamellipodium formation and cell migration. Two related pseudogene have been identified on chromosomes 20 and X. [provided by RefSeq, Aug 2011] (NCBI Entrez Gene Database, 391)

Increased expression (221):
SMIM23, SERPINA10, SMIM22, PTGER4, IFITM5, OTUD6A, PSG3, MORC1, OR2T8, KLRF1, ISLR2, LTK, ABCB11, CRH, NPFF, SPATA31G1, LCN1, KLHL41, C22orf31, LRRC72, VSX1, OTP, MAP3K7CL, SEPTIN12, NCF1,
CEMP1, OR51A7, GLYAT, KNG1, ZNF467, PCDHB7, DNASE1L2, SCG2, SERPINA12, SERPINA11, CRISP1, CDKN2B, GCC1, ACVRL1, TMEM89, GNG13, MUC22, ACY3, FAM181B, TDRD9, CYP4F12, ESX1, OR10A2, FOXR1, GRP,
DMRTC1B, OLIG3, TLX2, GYPB, KCNU1, TNFRSF13B, DENND11, H3-5, CES4A, GBP1, AVPR1A, CYP21A2, RD3, TMIGD1, CCN5, MSANTD5, ACKR5, SPATA31F3, CIMIP2C, TBC1D3I, FAM240A, SMIM35, H2BW1, PCARE, IQCF3,
SELL, MAL, PTGDR2, WDR38, PTPRM, PRKAG3, DPF3, FAM187B, PLEKHG7, MEOX1, SLPI, ATP4B, HTR3B, CSAG1, CDKN2C, SPDYC, OR2L2, CFAP45, TBX3, COXFA4L2, PGR, SLC25A32, CD5L, SLC32A1, DEFB135,
RGS13, RIPK3, LRRC46, OR7G2, ZNF474, IL12B, SLFN12L, KIF4B, DEFB119, REG1A, TRIM55, ODF4, CD28, DLX6, DMRTB1, BCL2A1, GFRAL, ZC3H12D, CTXN2, C8A, UTS2R, SST, TEX12, ORM1, C8orf89,
VWA3B, PLGLB2, TMPRSS13, MYOZ2, OR6J1, OR52N4, WFDC11, ZNF648, TMEM132C, GALP, LPCAT3, TSSK1B, TCN1, RBP4, RNASE7, GRAPL, CASQ2, FGF10, LYZL1, OR52N5, CD8B2, TEX19, MAGEF1, LGR5, KIF12,
COL17A1, PCSK4, RNASET2, FMNL3, NELFB, GDAP1, USP12, FPGS, IDH2, BCL2L1, EPHB2, DTNB, EIF2AK3, ZNF417, VAV2, FBP1, ZNF91, CIB1, ADARB2, RIT2, ZNF688, IMPDH1, NADK, GPRC5C, UBL3,
UBC, FAM234B, ZNF768, SERPINB4, HAO2, YBEY, PCDH18, CD2BP2, MYNN, CSAG3, SGO2, PGA5, RBM43, DENND6B, KHDC1, FSIP1, MTMR11, KAT6A, CPNE3, MAU2, NMNAT1, PDXK, STRAP, NUDT14, CTSC,
SPARCL1, MAP1LC3A, CEP135, NLE1, RPS6KA2, ZNF468, HFM1, NETO2, CNTNAP3, NADSYN1, CNTNAP5, POGLUT1, TMEM39A, STX16, TLNRD1, ADCK1, PLP1, RASA2, PNPLA5, SANBR, CHD9NB

Decreased expression (140):
SMIM41, MSMP, SHC4, ADAM7, SKAP2, TRIM74, C1orf146, KHDC3L, TSPAN8, B3GNT4, RNF31, GLT6D1, GNA15, NPAS3, ALDH18A1, ANKRD33, MORN2, TMEM176B, PDF, ADRB1, FAM228A, OSTN, DYNAP, TIMD4, GREP1,
ACTL8, NTRK2, SIX6, HLF, INHBC, ALDH4A1, KCNK4, CSTA, OXGR1, THBD, ESPNL, FTL, TBX1, NTN4, KIAA0040, IDNK, TMEM259, EGFL8, RPS25, WWP1, CCND2, GATB, TUT4, RPS19, AFP,
BUB1B-PAK6, WDR6, TYRO3, LARP4, ZWINT, GJD3, PFDN1, ZPBP, LPCAT4, NUTM1, SLC30A9, HIF1AN, MUC4, OPTC, ZDHHC18, TFE3, FHIP2B, GAB2, TRPV3, TMCC1, RHOG, CDC27, FCHO2, STMN3, NOTCH2NLA,
COX7C, ASCL3, PLCD3, FSD1L, SLC6A9, CNTLN, RAF1, RPL41, LCA5L, TIMM23, ANAPC4, BTNL8, AMBP, DGCR6, PSPN, TAS1R1, PRELID2, ERFE, ZNF718, SLC4A4, ATCAY, COPS9, NUCLEOLIN, CRYGS, HGS,
EDA2R, FRMD1, TYMS, AK4, MTA2, GAA, FERMT3, PLPPR2, CYP2B6, RPS6KA5, MECR, ZNF398, TRIM68, TCFL5, NBPF1, RPL39, ZNF518B, COL1A1, CSTF1, TNPO2, BRICD5, PIGM, B3GAT3, ZBTB33, MSH3,
EEF1AKMT3, ARL15, TMED10, CDK2AP1, PLCD4, ART4, CTC1, INHBE, PROB1, DPY19L4, SLC35C1, ALG3, RNF214, LIN28A, EVI5
